Organism: Homo sapiens
Source: Enrichr library SysMyo Muscle Gene Sets
Set type: genes differentially expressed in disease samples or models against controls
Resource: http://sys-myo.rhcloud.com/

Up-regulated or higher (89):
- POLK (DNA polymerase kappa)
- DRC7 (dynein regulatory complex subunit 7)
- ZNF117 (zinc finger protein 117)
- SLC16A14 (solute carrier family 16 member 14)
- BMP4 (bone morphogenetic protein 4)
- UTP23 (UTP23 small subunit processome component)
- TMEM14A (transmembrane protein 14A)
- CENPA (centromere protein A)
- NEGR1 (neuronal growth regulator 1)
- ANAPC10 (anaphase promoting complex subunit 10)
- CEBPZOS (CEBPZ opposite strand)
- CARD16 (caspase recruitment domain family member 16)
- PENK (proenkephalin)
- NCK1-DT (NCK1 divergent transcript)
- CYP4A11 (cytochrome P450 family 4 subfamily A member 11)
- PDE5A (phosphodiesterase 5A)
- RP11-115A15.2
- PURA (purine rich element binding protein A)
- ZNF706 (zinc finger protein 706)
- PITPNA-AS1 (PITPNA antisense RNA 1)
- RP11-352M15.2
- CAV1 (caveolin 1)
- ZNF627 (zinc finger protein 627)
- TRMT2B (tRNA methyltransferase 2B)
- TZMP1 (transition zone microprotein 1)
- ARRDC3 (arrestin domain containing 3)
- ZNF436-AS1 (ZNF436 antisense RNA 1)
- ZNF487 (zinc finger protein 487)
- GCNT1 (glucosaminyl (N-acetyl) transferase 1)
- C2orf76 (chromosome 2 open reading frame 76)
- HNRNPL (heterogeneous nuclear ribonucleoprotein L)
- GLT8D2 (glycosyltransferase 8 domain containing 2)
- TNKS2 (tankyrase 2)
- LAMTOR5-AS1 (LAMTOR5 and SLC16A4 antisense RNA 1)
- ZCCHC10 (zinc finger CCHC-type containing 10)
- COA5 (cytochrome c oxidase assembly factor 5)
- MME (membrane metalloendopeptidase)
- MEX3D (mex-3 RNA binding family member D)
- ZNF268 (zinc finger protein 268)
- KRABD5 (KRAB domain containing 5)
- FAM13C (family with sequence similarity 13 member C)
- MBIP (MAP3K12 binding inhibitory protein 1)
- PDGFD (platelet derived growth factor D)
- SS18 (SS18 subunit of BAF chromatin remodeling complex)
- IMMP1L (inner mitochondrial membrane peptidase subunit 1)
- ZNF277 (zinc finger protein 277)
- OGN (osteoglycin)
- MIMS2 (mitochondrial inner membrane structural 2)
- RP11-686D22.8
- OMD (osteomodulin)
- ZCRB1 (zinc finger CCHC-type and RNA binding motif containing 1)
- ZBTB35 (zinc finger and BTB domain containing 35)
- PATE2 (prostate and testis expressed 2)
- LYPLAL1 (lysophospholipase like 1)
- ZBTB26 (zinc finger and BTB domain containing 26)
- RP11-5C23.1
- ITGBL1 (integrin subunit beta like 1)
- ZNF91 (zinc finger protein 91)
- MEOX2 (mesenchyme homeobox 2)
- MSH3 (mutS homolog 3)
- G2E3 (G2/M-phase specific E3 ubiquitin protein ligase)
- FUT8 (fucosyltransferase 8)
- IKZF5 (IKAROS family zinc finger 5)
- FAM124B (family with sequence similarity 124 member B)
- OGFRL1 (opioid growth factor receptor like 1)
- PHEX-AS1 (PHEX antisense RNA 1)
- H4C3 (H4 clustered histone 3)
- MYNN (myoneurin)
- MGC16275 (uncharacterized protein MGC16275)
- C20orf202 (chromosome 20 open reading frame 202)
- GULP1 (GULP PTB domain containing engulfment adaptor 1)
- C10orf71-AS1 (C10orf71 antisense RNA 1)
- ANTXR1 (ANTXR cell adhesion molecule 1)
- ECM2 (extracellular matrix protein 2)
- SERTAD4-AS1 (SERTAD4 antisense RNA 1)
- GIMAP2 (GTPase, IMAP family member 2)
- LURAP1L (leucine rich adaptor protein 1 like)
- ZNF253 (zinc finger protein 253)
- SLC40A1 (solute carrier family 40 member 1)
- FNDC1 (fibronectin type III domain containing 1)
- ZEB1-AS1 (ZEB1 antisense RNA 1)
- ZYG11A (zyg-11 family member A, cell cycle regulator)
- LUM (lumican)
- OTUD6B-AS1 (OTUD6B antisense RNA 1)
- RSAD2 (radical S-adenosyl methionine domain containing 2)
- PREX2 (phosphatidylinositol-3,4,5-trisphosphate dependent Rac exchange factor 2)
- ARV1 (ARV1 fatty acid homeostasis modulator)
- PTN (pleiotrophin)
- KCNA5 (potassium voltage-gated channel subfamily A member 5)

Gene set: MGS435 Human left ventricle familiar cardiomyopathy v healthy GSE1145
Study: GSE1145
